Gene set: BRD-K42918627_GSK-2126458_MCF10A_3_h_3.33_um
Species: Homo sapiens
Database: Harmonizome dataset LINCS L1000 CMAP Signatures of Differentially Expressed Genes for Small Molecules
Set type: small molecule perturbation
Association: gene-small molecule associations by differential expression of gene following small molecule perturbation
Measurement: gene expression by L1000 assay

Increased expression (125):
- 1060P11.3
- ABCG1 (ATP binding cassette subfamily G member 1)
- ADGRG2 (adhesion G protein-coupled receptor G2)
- AKR1C1 (aldo-keto reductase family 1 member C1)
- AKR1C2 (aldo-keto reductase family 1 member C2)
- ANXA1 (annexin A1)
- APOD (apolipoprotein D)
- ARL6IP5 (ARF like GTPase 6 interacting protein 5)
- BTG1 (BTG anti-proliferation factor 1)
- CBLB (Cbl proto-oncogene B)
- CCDC28A (coiled-coil domain containing 28A)
- CCNG2 (cyclin G2)
- CD59 (CD59 molecule (CD59 blood group))
- CDKN1C (cyclin dependent kinase inhibitor 1C)
- CFD (complement factor D)
- CGA (glycoprotein hormones, alpha polypeptide)
- CHIC2 (cysteine rich hydrophobic domain 2)
- CITED2 (Cbp/p300 interacting transactivator with ED-rich tail 2)
- CLEC2B (C-type lectin domain family 2 member B)
- CLEC7A (C-type lectin domain containing 7A)
- CLU (clusterin)
- CST3 (cystatin C)
- CXCL12 (C-X-C motif chemokine ligand 12)
- CXCL13 (C-X-C motif chemokine ligand 13)
- CXCR4 (C-X-C motif chemokine receptor 4)
- CYP1B1 (cytochrome P450 family 1 subfamily B member 1)
- DDX3Y (DEAD-box helicase 3 Y-linked)
- DEPP1 (DEPP autophagy regulator 1)
- DUSP1 (dual specificity phosphatase 1)
- E2F2 (E2F transcription factor 2)
- EAPP (E2F associated phosphoprotein)
- EFEMP1 (EGF-like fibulin extracellular matrix protein 1)
- FGFR3 (fibroblast growth factor receptor 3)
- FGL2 (fibrinogen like 2)
- FOXO1 (forkhead box O1)
- GADD45B (growth arrest and DNA damage inducible beta)
- GBP2 (guanylate binding protein 2)
- GLUL (glutamate-ammonia ligase)
- GPX3 (glutathione peroxidase 3)
- GPX4 (glutathione peroxidase 4)
- HBP1 (HMG-box transcription factor 1)
- HERPUD1 (homocysteine inducible ER protein with ubiquitin like domain 1)
- HMGN3 (high mobility group nucleosomal binding domain 3)
- HMOX1 (heme oxygenase 1)
- HOXA5 (homeobox A5)
- HOXC6 (homeobox C6)
- HSPB8 (heat shock protein family B (small) member 8)
- ID2 (inhibitor of DNA binding 2)
- IFI44L (interferon induced protein 44 like)
- ITM2A (integral membrane protein 2A)
- KCNK1 (potassium two pore domain channel subfamily K member 1)
- KLF4 (KLF transcription factor 4)
- KLHL21 (kelch like family member 21)
- KLHL24 (kelch like family member 24)
- KRT7 (keratin 7)
- LITAF (lipopolysaccharide induced TNF factor)
- LRRFIP1 (LRR binding FLII interacting protein 1)
- LXN (latexin)
- MAF (MAF bZIP transcription factor)
- MAFB (MAF bZIP transcription factor B)
- MAN1A1 (mannosidase alpha class 1A member 1)
- MAOA (monoamine oxidase A)
- MAP1LC3B (microtubule associated protein 1 light chain 3 beta)
- MKNK2 (MAPK interacting serine/threonine kinase 2)
- NCK1 (NCK adaptor protein 1)
- NFKBIA (NFKB inhibitor alpha)
- NOTCH2NLA (notch 2 N-terminal like A)
- NPC2 (NPC intracellular cholesterol transporter 2)
- NPR3 (natriuretic peptide receptor 3)
- NR1D2 (nuclear receptor subfamily 1 group D member 2)
- NR3C1 (nuclear receptor subfamily 3 group C member 1)
- NUPR1 (nuclear protein 1, transcriptional regulator)
- OPN3 (opsin 3)
- OSBPL1A (oxysterol binding protein like 1A)
- PAPSS2 (3'-phosphoadenosine 5'-phosphosulfate synthase 2)
- PAWR (pro-apoptotic WT1 regulator)
- PAX8 (paired box 8)
- PDK4 (pyruvate dehydrogenase kinase 4)
- PEBP1 (phosphatidylethanolamine binding protein 1)
- PEG10 (paternally expressed 10)
- PERP (p53 apoptosis effector related to PMP22)
- PIK3IP1 (phosphoinositide-3-kinase interacting protein 1)
- PIR (pirin)
- PLAGL1 (PLAG1 like zinc finger 1)
- PNRC1 (proline rich nuclear receptor coactivator 1)
- PROM1 (prominin 1)
- PTEN (phosphatase and tensin homolog)
- PTK2 (protein tyrosine kinase 2)
- RABGAP1L (RAB GTPase activating protein 1 like)
- RARRES1 (retinoic acid receptor responder 1)
- RGS1 (regulator of G protein signaling 1)
- RGS2 (regulator of G protein signaling 2)
- RIOK3 (RIO kinase 3)
- RNF13 (ring finger protein 13)
- RPS4Y1 (ribosomal protein S4 Y-linked 1)
- SDCBP (syndecan binding protein)
- SERPING1 (serpin family G member 1)
- SKAP2 (src kinase associated phosphoprotein 2)
- SLC35F2 (solute carrier family 35 member F2)
- SLC7A7 (solute carrier family 7 member 7)
- SOX4 (SRY-box transcription factor 4)
- SPATS2L (spermatogenesis associated serine rich 2 like)
- SPOCK1 (SPARC (osteonectin), cwcv and kazal like domains proteoglycan 1)
- SQSTM1 (sequestosome 1)
- ST6GALNAC2 (ST6 N-acetylgalactosaminide alpha-2,6-sialyltransferase 2)
- STX7 (syntaxin 7)
- SWAP70 (switching B cell complex subunit SWAP70)
- SYNE2 (spectrin repeat containing nuclear envelope protein 2)
- TAGLN2 (transgelin 2)
- TFPI (tissue factor pathway inhibitor)
- TFPI2 (tissue factor pathway inhibitor 2)
- TGFBI (transforming growth factor beta induced)
- TGIF1 (TGFB induced factor homeobox 1)
- TLE1 (TLE family member 1, transcriptional corepressor)
- TMT1A (thiol methyltransferase 1A)
- TNFSF10 (TNF superfamily member 10)
- TOB1 (transducer of ERBB2, 1)
- TSC22D3 (TSC22 domain family member 3)
- TSPO (translocator protein)
- TUBA1A (tubulin alpha 1a)
- TXNIP (thioredoxin interacting protein)
- VAV3 (vav guanine nucleotide exchange factor 3)
- YPEL5 (yippee like 5)
- ZNF277 (zinc finger protein 277)
- ZNF292 (zinc finger protein 292)

Decreased expression (92):
LIF, NOP16, NT5E, TNFRSF12A, MAP4K4, FEZ1, HBEGF, IER3, LGALS3BP, ALDH1A3, FUT4, HBB, SORL1, ECM1, S100A8, SOX9, G0S2, KLK10, CXCL8, CASP10, PLAUR, HSPA1A, LDLR, AREG, PRPF4,
DEFA4, TPM4, MMP9, PHLDA2, CCND1, PI3, HES1, POLR1C, STC1, EGR2, MAFF, GEM, ADCY9, IL1B, IER2, NR4A1, MYC, MME, BHLHE40, LRIG1, SPRY4, CXCL1, ELK3, CES1, DKK3,
EMP1, ACTN1, NUP62, S100A12, NXT1, HOXA10, ADRB2, BYSL, STEAP1, EGR3, CDC25A, PHLDA1, EREG, JMJD6, CCN1, SCML1, SPRY2, LCN2, HMGCS1, DUSP4, GRPEL1, HMGA2, LTF, MCL1, TRIB2,
NETO2, RRS1, CEACAM6, WNT5A, MSMO1, AZGP1, PPRC1, EGR1, MAT2A, DUSP6, FOSL1, AGR2, LEF1, EPHA2, OLFM4, SERPINB2, DUSP5
